# COPG1

Organism: Homo sapiens
Source: Harmonizome dataset CM4AI KOLF21J CRISPRi Gene Perturbation Atlas
Set type: gene perturbation
Association: gene-gene perturbation associations by differential expression of gene A following perturbation of gene B
Measurement: gene expression by RNA-seq

coatomer protein complex, subunit gamma 1.  (NCBI Entrez Gene Database, 22820)

Increased expression (293):
PKP3, SDS, GPR78, CES4A, SPEF1, PAX6, GABRA1, KIF19, ZCCHC12, ZNF492, CLIC5, IL1R1, CDKN2D, MYT1L, C4orf50, EMP1, AANAT, CDK20, BMX, GMNC, AGA-DT, REM2, MEIKIN, PTPRB, ARRDC2,
ADAP2, SLC49A3, GCKR, OR2A5, SWI5, PON1, DDX47, NDP, SPINK6, SRMS, GPR52, IGFL3, SERPINA12, ATP13A4, IL11RA, SLC6A3, CHADL, CDX2, NRN1, RLBP1, SLC22A11, TM4SF20, SLC23A3, HCRTR2, TRIM72,
OTUD6A, BIRC7, DCAF4L1, BAAT, FSCN2, CPB1, SPINK14, PBOV1, MFAP4, SULT1A2, OR10A4, PDZD7, OSR2, GJB1, KCNJ8, PAX9, PTH2, GABRA6, BMP8B, TYRP1, ACOT12, DRC5, EIF2S3B, SEPTIN14, NFIX,
GBP3, MCHR1, GPX5, PNLIPRP1, MYH8, DNAAF1, OR2T8, SMLR1, SLC2A2, H2BC1, SQOR, CIMIP4, CIMIP2C, CIMAP1B, LOC124903233, FYB2, MINDY4B, H2AC1, PCARE, TAFA3, RTL9, CCN5, H1-6, RSPH4A, APOBEC3A,
LMNTD1, CCR8, MYOC, OR1R1, MC1R, SH3TC2, MYH15, HAPLN1, BTRC, SCN10A, MAL, AGT, THPO, CDKN2A, CLDN22, KLB, SLC25A2, PROC, ASB4, TSPAN1, KDM4C, SLC22A1, IL16, SAMD15, PGA5,
GTSF1, TACR2, DMP1, ALLC, PAGE2B, OR56A3, SUN3, STMND1, ANKRD33, TMIGD2, ZNF843, SST, TEX12, FUT3, CTXN2, CHRM4, C10orf90, FCAR, LY9, GRAP2, SCNN1D, EXOC6B, ARL13A, IL9R, FGF18,
FOSB, GNG8, LCN1, SEZ6L, WFDC1, OLFML1, CLEC4G, BCO1, TRIM50, ALOXE3, FIBIN, CNGB3, ANKS4B, P2RX3, OR9Q1, PMP2, C17orf107, SHOX2, RAD21L1, PCYOX1L, TNR, SYNE3, PATE4, LMOD3, PRH2,
CDCP2, GPT, HPGDS, HMX3, ETV2, PRSS21, MAS1, RNASE2, IL1B, GPHA2, RTP4, RIBC1, LY6G6D, SPAG6, NWD2, PNLDC1, MYH7B, IER5L, CLEC4A, SH2D1B, ADAM21, NMUR1, ANGPTL6, FOXB2, MRC1,
LPO, STH, SP6, OPALIN, MOG, WARS1, KASH5, HSD17B8, ZNF583, JARID2, CDHR3, KCNQ4, C5orf24, CCDC80, ADRM1, TNFAIP8L2-SCNM1, ZNF547, ALOX12B, TEKT3, TMEM106B, SCN2A, MAP4K2, CIC, IFT43, MSMO1,
NUP155, BLTP2, MIEN1, NDUFA9, DLGAP5, MFAP3L, RELL1, ENG, SNAPC2, APOBEC3F, ZFP69, L3MBTL3, DENND5A, NANOG, AP1G1, NUP107, PRADC1, THRAP3, NOC2L, LAMA2, CEP135, DPP9, A2ML1, ZBTB38, HOOK3,
EVI5, PCYOX1, E4F1, TBL2, HAGH, ZMYND8, TOP2B, SEC24A, MED17, CCDC68, NOC4L, THADA, KIAA1614, CYP7B1, CXCL6, ESYT2, SDHA, NDUFS6, TSSK6, AASDHPPT, S100A2, HPS5, HAUS2, SH3GL2, GTF3A,
CLHC1, PRR36, SGPL1, MKI67, GRM1, CDK11A, MYB, TIRAP, R3HCC1L, ZBTB34, L1CAM, INSL6, CORT, PABPC4L, CCDC74B, MMD2, UAP1L1, PTCD3

Decreased expression (132):
SLC25A16, STMP1, COPG1, ADIRF, MXD3, SGSH, RARA, SAXO2, EMILIN3, SEPTIN4, EIF4A3, DELE1, BTN3A3, NOXA1, BMP2, LAP3, BCAT1, HES7, SPDYE2B, LRRC38, ASAH2, HYAL2, NME5, PAQR6, IL17D,
PSTPIP1, HEPHL1, SLC26A4, FAM110D, FAM181B, HRH4, PIGO, KLK1, GNRHR, SACK1A, SLC39A4, OXCT2, TCIRG1, IL36R, HSPA1L, REP15, HDAC10, GTF2A1L, KLK8, IQUB, HS3ST2, PAG1, CNNM1, C1QTNF2, LOC124906010,
C10orf105, NPIPB9, GOLGA6L4, SLC18B1, MROH1, KLF3, LHFPL3, TATDN3, TESMIN, ELAVL2, TPRG1L, SLC39A1, DEPDC7, BCDIN3D, AKAP5, PCSK2, MGST1, TXN, HS3ST4, BBS12, BIK, PM20D1, C4orf51, SLC67A1, IFT27,
NYNRIN, NAA50, PSMB10, ASTE1, EBNA1BP2, MNS1, IDUA, SYNPO, MTNR1A, CEBPD, TOMM70, FRS2, RIC1, SLCO5A1, TMEM182, NDFIP2, MOCOS, CNOT12, GRM3, TAC1, SH2B3, ZNF860, STK25, SRGAP3, RPLP0,
TRHDE, GYPC, FZD5, ITGB4, ATXN7L2, TNFRSF25, MZT1, PANX2, YBX1, TMEM184C, ZNF260, PGBD1, FLNC, BUD23, TRPC3, GBA1, PUSL1, RBM14, ZNF569, ILDR1, ACOT8, UTP3, NPC2, DYNLT2, HEATR4,
DCXR, SCN1A, PSMG2, NUP43, DNLZ, GPR27, CCDC47
